# AD-66-NV75_0.01uM

Organism: Homo sapiens
Source: Harmonizome dataset NIBR DRUG-seq U2OS MoA Box Gene Expression Profiles
Set type: drug perturbation
Association: gene-drug perturbation associations by differential expression of gene following drug perturbation
Measurement: gene expression by RNA-seq

Dose=0.01uM, 3-amino-N-[4-[(3S)-3-aminopiperidin-1-yl]pyridin-3-yl]-6-(2,6-difluorophenyl)pyridine-2-carboxamide, Pim Kinase Inhibitors targeting PIM1, PIM2, PIM3 (Novartis, 24894053)

Increased expression (10):
RPS28, RPS18, RPS16, UBD, MYL2, RPS11, PLIN5, PSMD12, EEF1D, RPL37

Decreased expression (1):
DYNC1LI1

Link: https://pubchem.ncbi.nlm.nih.gov/compound/24894053
